Belzutifan_NCI-H1792
Homo sapiens, Harmonizome dataset Tahoe Therapeutics Tahoe 100M Perturbation Atlas

Belzutifan perturbation in NCI-H1792 cell line (Tahoe Therapeutics)

Set type: drug perturbation
Association: gene-drug perturbation associations by differential expression of gene following drug perturbation
Measurement: gene expression by RNA-seq

Increased expression (100):
- GAPDH (glyceraldehyde-3-phosphate dehydrogenase)
- ABTB2 (ankyrin repeat and BTB domain containing 2)
- RPL37A (ribosomal protein L37a)
- ITGA2 (integrin subunit alpha 2)
- ITPR1 (inositol 1,4,5-trisphosphate receptor type 1)
- RPS12 (ribosomal protein S12)
- RPL31 (ribosomal protein L31)
- RPS19 (ribosomal protein S19)
- NAP1L1 (nucleosome assembly protein 1 like 1)
- AADAC (arylacetamide deacetylase)
- RPS29 (ribosomal protein S29)
- RPS8 (ribosomal protein S8)
- RPS3 (ribosomal protein S3)
- NRG1 (neuregulin 1)
- RPL4 (ribosomal protein L4)
- RPL12 (ribosomal protein L12)
- RPL32 (ribosomal protein L32)
- VIM (vimentin)
- RPL36 (ribosomal protein L36)
- RPLP1 (ribosomal protein lateral stalk subunit P1)
- ABL2 (ABL proto-oncogene 2, non-receptor tyrosine kinase)
- TPT1 (tumor protein, translationally-controlled 1)
- ANTXR2 (ANTXR cell adhesion molecule 2)
- SIPA1L1 (signal induced proliferation associated 1 like 1)
- RPS11 (ribosomal protein S11)
- RPL37 (ribosomal protein L37)
- TMSB10 (thymosin beta 10)
- RPLP2 (ribosomal protein lateral stalk subunit P2)
- ENO1 (enolase 1)
- RPS23 (ribosomal protein S23)
- HDAC9 (histone deacetylase 9)
- RACK1 (receptor for activated C kinase 1)
- RPL26 (ribosomal protein L26)
- RPS17 (ribosomal protein S17)
- FTL (ferritin light chain)
- MAP4K4 (mitogen-activated protein kinase kinase kinase kinase 4)
- RPL5 (ribosomal protein L5)
- TFPI2 (tissue factor pathway inhibitor 2)
- CD44 (CD44 molecule (IN blood group))
- RPS6 (ribosomal protein S6)
- RPS27 (ribosomal protein S27)
- ADAMTS14 (ADAM metallopeptidase with thrombospondin type 1 motif 14)
- HSP90AA1 (heat shock protein 90 alpha family class A member 1)
- RPL13A (ribosomal protein L13a)
- RPL19 (ribosomal protein L19)
- RPLP0 (ribosomal protein lateral stalk subunit P0)
- RPL11 (ribosomal protein L11)
- ZSWIM6 (zinc finger SWIM-type containing 6)
- RPL23 (ribosomal protein L23)
- RASAL2 (RAS protein activator like 2)
- PARP14 (poly(ADP-ribose) polymerase family member 14)
- MSRB3 (methionine sulfoxide reductase B3)
- EIF1 (eukaryotic translation initiation factor 1)
- B2M (beta-2-microglobulin)
- PITPNC1 (phosphatidylinositol transfer protein cytoplasmic 1)
- OSBPL8 (oxysterol binding protein like 8)
- MYO10 (myosin X)
- EXT1 (exostosin glycosyltransferase 1)
- SQSTM1 (sequestosome 1)
- ENO2 (enolase 2)
- SUMF1 (sulfatase modifying factor 1)
- AHNAK (AHNAK nucleoprotein)
- RPS13 (ribosomal protein S13)
- TRPS1 (transcriptional repressor GATA binding 1)
- PKM (pyruvate kinase M1/2)
- S100A10 (S100 calcium binding protein A10)
- FAM20C (FAM20C golgi associated secretory pathway kinase)
- NLK (nemo like kinase)
- MAML3 (mastermind like transcriptional coactivator 3)
- DCBLD2 (discoidin, CUB and LCCL domain containing 2)
- HIPK2 (homeodomain interacting protein kinase 2)
- HMGA2 (high mobility group AT-hook 2)
- RPL28 (ribosomal protein L28)
- RPS5 (ribosomal protein S5)
- RPL27 (ribosomal protein L27)
- HSPA5 (heat shock protein family A (Hsp70) member 5)
- TM4SF1 (transmembrane 4 L six family member 1)
- ACTG1 (actin gamma 1)
- NAV3 (neuron navigator 3)
- LDHA (lactate dehydrogenase A)
- RPS16 (ribosomal protein S16)
- RPS15 (ribosomal protein S15)
- RPL38 (ribosomal protein L38)
- RPS25 (ribosomal protein S25)
- RPL35A (ribosomal protein L35a)
- RPS24 (ribosomal protein S24)
- RSL1D1 (ribosomal L1 domain containing 1)
- ARHGAP5 (Rho GTPase activating protein 5)
- PALM2AKAP2 (PALM2 and AKAP2 fusion)
- LRMDA (leucine rich melanocyte differentiation associated)
- RPL9 (ribosomal protein L9)
- MYC (MYC proto-oncogene, bHLH transcription factor)
- RPL34 (ribosomal protein L34)
- CACNA2D3 (calcium voltage-gated channel auxiliary subunit alpha2delta 3)
- RIMS2 (regulating synaptic membrane exocytosis 2)
- PIBF1 (progesterone immunomodulatory binding factor 1)
- RPL7A (ribosomal protein L7a)
- TIMP1 (TIMP metallopeptidase inhibitor 1)
- RPL18 (ribosomal protein L18)
- DIP2C (DIP2 acetate--CoA ligase C (putative))

Decreased expression (100):
KDM2A, HSP90B1, FNDC3B, NAMPT, PDE4D, GPRC5A, UBR5, RICTOR, UBA6, RBPJ, PCBP2, ELL2, NDRG1, PDIA3, CAMK1D, P4HB, USP34, PARP8, SERPINE1, TANC2, SDK1, GOLGA4, EDIL3, KMT2C, LOX,
PDK3, SRP54, ERO1A, RBMS3, FHIP1A, FTH1, SETD5, ZNF292, UGCG, PIK3C2A, P4HA1, ITCH, SOD2, RNF24, MRPS6, ETV6, RIOK3, PHIP, NGLY1, NPC1, CDH2, ESYT2, DPYSL3, ARF4, RBM39,
ZFP36L1, MEF2A, CNOT2, FAM13A, HILPDA, FOXO3, HELZ, CHD1L, SEC23A, RUNX2, SEC31A, EGFR, ZMYND8, PIAS2, MAP3K2, RAB1A, IBTK, TBC1D5, KMT2E, SPAG9, DLG1, CABIN1, PTPN14, SUCO, ESCO1,
HIF1A, RAB6A, RUNX1, ADAM9, MYOF, RB1CC1, PTBP2, HMGA1, CCNL1, PELI1, BIRC6, TBC1D15, HNRNPA1, CLEC1B, MYO1B, DDIT3, MLLT3, TAX1BP1, BASP1, SEC24A, AFTPH, RNASE1, SS18, CDK19, PTEN
